Organism: Homo sapiens
Source: Harmonizome dataset LINCS L1000 CMAP Chemical Perturbation Consensus Signatures
Set type: small molecule perturbation
Association: gene-small molecule associations by differential expression of gene following small molecule perturbation
Measurement: gene expression by L1000 assay

Increased expression (213):
NUP133 LOXL1 SPON1 PMAIP1 RPP38 ZNF337 CHRNA2 LRRC42 KLK8 GNB5 WASHC5 DCUN1D2 CORT BECN1 SQOR DNAAF11 ZDHHC13 SAMD9 VAV3 LIMK2 MXD1 MTDH ASRGL1 ASF1B BCL11A
BLMH RASSF7 MYB SMC4 TUT1 WIPF2 API5 BAHD1 LTBP1 CSNK2A2 AHCY CALB1 GIT1 COL10A1 SYPL1 CEACAM1 CCNG1 HSD17B1 MTFR1 RAB3A LILRB3 BSPRY FRY MYBPC3 NRDC
ARID3B C11orf58 DEPTOR WT1 FRMD4B LMTK2 BRD7 NOTCH1 ACTL6B KCNAB2 TUBA8 BTN2A3P SLC13A4 RPS8 PLSCR1 ZFTRAF1 DPP6 COPS8 TRIM5 ARFGEF1 NPTN INPP5D KMT2D PNOC LRRC8D
PHKB ZIM2 FHOD3 NTSR2 MGAT3 NDUFV2 RPAP1 NXF3 SPP1 B3GNT2 PEAK1 IL10RB CHIT1 STX11 RUNDC3A KCTD17 RPL24 BTG3 DKKL1 DHRS9 MUC16 TRANK1 PRND POU2F2 RPL3
HSD17B12 LRRN2 PCMT1 SPEF1 GTF3C5 ADNP NOTCH4 RPL21 NADSYN1 MFF STIMATE CAND1 FOXJ1 CD70 IPO7 GPSM2 AMBRA1 CDC16 RRM1 URI1 ATP10A KIF25 ARL4D MAMLD1 ZNF629
LILRA3 GTPBP3 CKAP5 RNF31 SOX4 RPLP2 DNAH7 SLC35E2B PTAFR MXD3 AFG3L2 DNAAF1 JUN EPS8L2 SEC62 SLC35D1 EPN1 ZNF124 DRC11 RPS3A EHF SUGP2 ILK TULP4 UBOX5
UBE2V1 GAD2 CASK BBC3 RPL27 ELOVL1 PGM1 ILF2 PLPPR3 NOP56 MYRF GFPT1 IGF2-AS XRCC3 PNN SH3PXD2A RAB2A KCNQ1DN C2CD2L SLC35C1 ENTPD6 RPS6 MCM4 ALPP RPS7
TFDP1 PHF20L1 CCS PLXNB1 NPR1 TRIM22 TRAK1 VSNL1 MORN1 GPR107 BCL2L2 ZNF185 PSMA1 PTPN1 RASAL1 KIF3A ZC3H13 CSK GAB2 DTX4 ARMC1 TMED9 CCT8 RGS14 PEX16
VPS13D EGFL6 GJB1 TADA2A EREG SIGLEC5 HRAS KCNK5 TMEM40 THOP1 TCEA1 OASL ENTPD3

Decreased expression (248):
ICAM1, CLEC3B, ZKSCAN8, GLP2R, HOXA7, MTMR12, ARF3, C1orf21, DNAJC28, CRY1, MYEF2, HMGN5, EMP2, LCK, KRT38, GALR1, ASB9, MYRIP, SMUG1, SCARB2, TIMP4, TNIP2, ECI1, PDE12, GNG11,
TRPC5, KRTAP4-7, AZGP1P1, CHML, ENSA, ZFP69B, PAGE1, METTL16, FSTL4, MTRF1L, HCRT, NPVF, NRAP, ARHGEF40, RRP15, GOSR2, NPTX1, PDE6C, TRADD, DCAF16, RPL23AP7, CXCL14, SUSD5, BRIX1, NME3,
TLL1, RNF5, PPM1E, CACNA2D1, CHFR, CCL23, DCC, ABHD17A, PCOLCE2, ARMCX6, CCDC82, RET, FBXO4, FBLN5, CD3D, ZNF484, SEMA3E, AGRP, DDX19A, BCL3, ZNF41, CRIP1, EMC1, TXLNG, ASB8,
HEXA-AS1, HIF1A, CBLL1, CD247, RAB1B, SLC30A10, LIMCH1, STAB2, CRTAP, MAB21L1, GDNF, NLGN1, FSTL1, SMIM2, DRC8, ZNF471, KLRB1, XPNPEP3, EIF2B1, KRT33B, HRH4, TRIM3, NOL10, DTNA, ATP6V0A4,
FZD7, CEP112, TNMD, DCAF17, DHFRP3, SYNJ2BP, FGF14, NES, SPRYD7, ACKR5, MARCKSL1, PPARGC1A, KARS1, EN2, TAS2R10, STX2, PPEF1, CSRP2, CD3E, FYB1, DNAJC12, TMEM208, ITM2B, RAB9BP1, LINC00588,
KLF11, USP27X, SAMD4A, ABCD2, TIMM8A, ITGA1, STAG3L4, STAB1, SLCO1C1, PIK3IP1, EFHD2, MCUR1, CD63, ERVMER34-1, PRKAB1, ZNF480, ACSS3, ZNF749, BACE2, PDC, CLCN4, MAN1C1, C1QA, RARS2, CHKB,
IL6ST, CD302, STK39, CDKN2C, LYPLA2, MTMR8, FZD10, OPRM1, LAMC3, RUNX2, C1QB, THPO, FGF2, EDNRB, RBM28, SMAD5-AS1, FAM114A1, NRN1, CD36, CISD1, PRKCA, AIRIM, SOCS6, CLEC1A, COQ7,
FHOD1, RORB, NOC3L, LRAT, TRHDE, ZFP2, GPC3, GAK, SLC25A16, STAG2, TMEM268, THSD7A, PTP4A2, KRTAP1-3, KSR1, CSTF2T, GPN3, IFNA2, BDNF, PBXIP1, PRPS1, TRIM2, HTN1, SCN9A, PIH1D1,
ODAM, DNMBP, KCTD3, PHOX2A, COLGALT2, SULT1E1, SYCE1L, TPK1, SYCP2, CTSC, ZAP70, TRMT2B, UBE2L3, TPST2, MYL6, ASB13, SSBP2, IST1, CSTF2, TAS2R9, LITAF, RPP30, IGFBP6, RNF17, LOXL2,
PMF1, KRTAP9-9, CLTA, FAM13A, JARID2, HSPA1A, GLRA1, BCOR, SLC39A1, GAD1, ISCU, CA10, BMP2, USP36, TMSB15A, TBC1D15, MCM5, ZFX, OR2B2, POU1F1, NACA2, SYNCRIP, CROCCP3

Gene set: BRD-K86805916
